# CPC006 NCIH1836 6H-importazole-60.0

Organism: Homo sapiens
Source: Enrichr library LINCS L1000 Chem Pert
Set type: genes differentially expressed after treatment with a drug or compound
Resource: https://clue.io/

Up-regulated or higher (66):
- NR4A3 (nuclear receptor subfamily 4 group A member 3)
- HNRNPA3 (heterogeneous nuclear ribonucleoprotein A3)
- COL4A3 (collagen type IV alpha 3 chain)
- ZNF821 (zinc finger protein 821)
- AURKA (aurora kinase A)
- COPZ2 (coat protein complex I subunit zeta 2)
- BNIP3L (BCL2 interacting protein 3 like)
- UBQLN2 (ubiquilin 2)
- CASP6 (caspase 6)
- LOX (lysyl oxidase)
- SLC29A1 (solute carrier family 29 member 1 (Augustine blood group))
- APC (APC regulator of Wnt signaling pathway)
- PPFIBP2 (PPFIB scaffold protein 2)
- MLLT11 (MLLT11 transcription factor 7 cofactor)
- ATP8B2 (ATPase phospholipid transporting 8B2)
- IER3 (immediate early response 3)
- PCLAF (PCNA clamp associated factor)
- GTF2E2 (general transcription factor IIE subunit 2)
- GNRHR (gonadotropin releasing hormone receptor)
- C11orf71 (chromosome 11 open reading frame 71)
- ZNF83 (zinc finger protein 83)
- APEH (acylaminoacyl-peptide hydrolase)
- OGFRL1 (opioid growth factor receptor like 1)
- TAF1A (TATA-box binding protein associated factor, RNA polymerase I subunit A)
- NABP1 (nucleic acid binding protein 1)
- CAST (calpastatin)
- CAPN10 (calpain 10)
- KRT19P2 (keratin 19 pseudogene 2)
- PTPRF (protein tyrosine phosphatase receptor type F)
- UBE2C (ubiquitin conjugating enzyme E2 C)
- IER3IP1 (immediate early response 3 interacting protein 1)
- ZNF91 (zinc finger protein 91)
- ADH5 (alcohol dehydrogenase 5 (class III), chi polypeptide)
- APRT (adenine phosphoribosyltransferase)
- FN1 (fibronectin 1)
- HACD3 (3-hydroxyacyl-CoA dehydratase 3)
- POP5 (POP5 ribonuclease P/MRP subunit)
- USP29 (ubiquitin specific peptidase 29)
- ICAM2 (intercellular adhesion molecule 2)
- B9D2 (B9 domain containing 2)
- MNAT1 (MNAT1 component of CDK activating kinase)
- COIL (coilin)
- GDI2 (GDP dissociation inhibitor 2)
- C5 (complement C5)
- ATP5F1D (ATP synthase F1 subunit delta)
- TMEM97 (transmembrane protein 97)
- EPHX2 (epoxide hydrolase 2)
- AKAP13 (A-kinase anchoring protein 13)
- MFNG (MFNG O-fucosylpeptide 3-beta-N-acetylglucosaminyltransferase)
- IGFBP1 (insulin like growth factor binding protein 1)
- COLGALT2 (collagen beta(1-O)galactosyltransferase 2)
- HEMK1 (HemK methyltransferase 1, mitochondrial release factors N(5)-glutamine)
- CCL25 (C-C motif chemokine ligand 25)
- GGCX (gamma-glutamyl carboxylase)
- GHR (growth hormone receptor)
- SQLE (squalene epoxidase)
- PRKAG2 (protein kinase AMP-activated non-catalytic subunit gamma 2)
- CBLL1 (Cbl proto-oncogene like 1)
- ARHGAP33 (Rho GTPase activating protein 33)
- HINT1 (histidine triad nucleotide binding protein 1)
- CCDC59 (coiled-coil domain containing 59)
- ADD3 (adducin 3)
- SNAPC3 (small nuclear RNA activating complex polypeptide 3)
- IL22RA1 (interleukin 22 receptor subunit alpha 1)
- PRCP (prolylcarboxypeptidase)
- PLSCR2 (phospholipid scramblase 2)

Down-regulated or lower (66):
NGRN DENR SYNGR3 GTF3A NPEPL1 PIN1 CCND3 CCNC ENSA NET1 GTPBP3 CHML AIMP1 CYP2A7 CRB1 DIP2A CLEC11A ADK MIA2 NALF2 DCP1A PKLR REEP4 CHRNG IGF2R
DDX4 GNPAT RPA1 HES1 FGA SINHCAF CTSK STX4 DENND3 CTSG CGREF1 TP53BP1 DBI C2orf72 CCDC33 GPRASP3 GRIK5 CLU ADI1 TNFAIP8 CEACAM3 RITA1 RREB1 ATP5MJ WASHC3
ANKRD10 RLBP1 GNAS ST7 C6orf47 CCDC40 BCAP29 INE1 AOAH HOXB8 COG7 DRP2 TBP CEP68 ARHGAP35 ATP2A3
